CPC006 A549 6H-mk-0591-80.0
Homo sapiens, Enrichr library LINCS L1000 Chem Pert

Set type: genes differentially expressed after treatment with a drug or compound
Resource: https://clue.io/

Up-regulated or higher (145):
ABCC2, ACSBG1, ACTG1, ADH5, ADRA2A, ADRA2B, ADRB3, AFF1, AK2, AKR1B1, ALDH7A1, ALMS1, AMDHD2, ANP32A, AP2S1, AQP1, ARHGAP33, ARHGAP35, ARHGEF3, ARIH1, ASPH, ASRGL1, ATAD2, ATP1A1, ATP2B1,
ATP2C1, BAHCC1, BCKDK, BCL10, BCL6, BDH2, BEND5, BMP10, C2CD5, C5, CA14, CACNG4, CACNG5, CARMIL1, CASP1, CBLL1, CCKAR, CCL25, CCR9, CDH3, CDV3, CEP72, CEP76, CEP85, CHCHD7,
CHRNA9, CLDN15, CLDN7, COL1A1, COL8A2, COPZ2, CPD, CRBN, DCHS2, DMP1, EDA2R, EMC7, EN1, EPOR, ERC2, EZH2, FBXL12, FERRY3, FLNA, FLT1, GABRB3, GLP2R, GULP1, HEMK1, HLF,
HNF4G, HNRNPAB, HOMER2, HSD17B11, IL22RA1, IL6ST, JPT2, JUN, KCTD5, KRT10, LAP3, MAIP1, MNAT1, MVB12B, NABP1, NALF1, NOL7, NOS3, NOTCH1, NPRL3, NQO2, NRSN2, NRTN, PAX4, PHKB,
PLCE1, PLP1, PLS3, PLSCR2, PLSCR4, PLVAP, PLXDC1, PLXNA1, PLXNB1, PODXL, POLR1HASP, POLR3F, POP5, POU4F2, REX1BD, RFPL2, RFX1, RGS5, RIMS2, RNASEH2A, SERPINB3, SH3BP5, SIKE1, SIRT3, SLC22A1,
SLC29A1, SLC30A10, SLC38A6, SLC3A2, SLC5A6, SMYD3, SPPL2B, SSTR3, TAX1BP1, TBC1D1, TCERG1, TRIM13, UBE2C, ZNF839, ZNF93, ZNHIT1, ZNRF4, ZP2, ZPBP, ZRSR2

Down-regulated or lower (69):
BET1, APAF1, FOXD3, COX7B, SUB1, TMEM97, LHCGR, MELK, CTSE, COX7A2, PPWD1, GFPT1, B3GALT1, GPATCH3, AICDA, TOX4, EED, B4GALT1, ISYNA1, TMCO1, C2CD2, DNAJB1, TP53BP1, NALF2, CYP4F11,
CDC16, RPN1, PPIE, STAT3, PPP1R7, ZNF274, DEGS1, HROB, PDLIM2, NR2E3, PCM1, PVR, HSPA1A, EGFR, TGM1, CPM, ACKR2, CASP10, GRM1, TUBB6, AGGF1, DUSP7, PAH, GTF2E2, CCND3,
AOAH, CWH43, TGM2, AP3S2, CCL22, COG7, HSPH1, NUDT21, ADAM23, FAT1, GRIN1, CD320, ITGB2, PVALB, OXCT1, ANAPC5, FCAR, ABCD1, EYA2
